Organism: Homo sapiens
Source: Harmonizome dataset Carcinogenome Chemical Perturbation Carcinogenicity Signatures
Set type: small molecule perturbation
Association: gene-small molecule perturbation associations by differential expression of gene following small molecule perturbation
Measurement: gene expression by L1000 assay

Increased expression (42):
NUDT9, E2F2, PPP1R13B, INPP4B, MLLT11, CBR3, PEX11A, TBPL1, SNAP25, GSTZ1, GATA3, PTK2, CDPF1, ZNF589, ADAT1, NSDHL, TLR4, THOC2, ELAC2, JADE2, ADH5, SIRT3, SFTPB, WDTC1, GDPD5,
SCYL3, RBM41, ZNF281, MAPKAPK5, KCTD2, TMEM35A, ARID3A, MAP2K4, CORO1A, SYNC, ATP6V1G2, MTNAP1, PPIC, ATP1A3, BRINP2, CDH18, MRPS33

Decreased expression (26):
COG7, NGRN, PUF60, CNDP2, CDC20, CCNB2, TUBB6, CASP7, ZW10, MAPK13, HLA-DMA, FASTKD5, NR2F6, CD58, ST6GALNAC2, TXNDC9, LASP1, GPAA1, GSDMD, CCNH, MTCH1, DDIT4, SCNN1B, TNFAIP8L2-SCNM1, ASXL2,
GLOD4

Gene list: CRCGN008_HEPG2_24H:A24
diethyltoluamide 1.24 um perturbation at 24 h in HEPG2 (Carcinogenome)
